Organism: Homo sapiens
Source: Harmonizome dataset Carcinogenome Chemical Perturbation Carcinogenicity Signatures
Set type: small molecule perturbation
Association: gene-small molecule perturbation associations by differential expression of gene following small molecule perturbation
Measurement: gene expression by L1000 assay

Increased expression (333):
FKBP14, FHL2, TMEM50A, H2BC12, AGL, DEF8, UGDH, GFOD1, AP1G1, IL1B, TUFT1, CHUK, ABCC10, TAF2, GBP1, CRYZ, TBCC, SLC20A2, HIF1A, TRAPPC6A, DUSP14, GTPBP8, NKX6-1, GTF2B, DNAJB2,
NDEL1, H2BC9, TIGAR, HERC6, COL5A1, IGF1R, SP140L, SAMD9, NLRP2B, ZDHHC6, DUSP11, SLC25A32, H2AC6, WNT16, S100A4, TUBA4B, STK17A, INPP4B, MREG, PTK7, DNAJA2, COL4A1, SLC35A3, DCTN6, SPEG,
ECD, PUM3, NME7, CRIPT, MSRA, ATP6V1D, AIM2, EPHA2, PLEKHF2, CHPF2, MATCAP2, GPR37, PSTPIP2, CREG1, HOXA1, OMG, CASP7, EPPK1, SMNDC1, ZNF10, CEMIP2, EHD4, NOP10, IFNG, PIK3C2A,
H1-2, TSC1, MICB, ULBP2, IFRD1, DHRS7, IKZF5, AREL1, H2BC11, MAD2L1BP, H2AC19, TGDS, BCL2A1, SAR1B, CD58, ANGPT4, PRPF38B, MINPP1, IFIT3, WTAP, BIK, MTCH1, CXCL8, PLAU, TBC1D31,
TBC1D9, PTGS2, TASOR2, BTK, HACD3, BLZF1, SUCO, F2RL2, PLEK2, IFT22, CAB39, H2AC7, CDK7, OTUB2, MAP1LC3B, BCAP29, RPS6KB1, SH2D2A, TBC1D10C, S100G, ZNF195, CCL3L3, IL18, ZNF536, DNTTIP2,
MXD1, GADD45A, RAB8A, PTPN7, GLIPR1, TMEM132A, POLR2K, P2RX5, HERC1, TAF11, IFT54, SFT2D2, MNDA, IL13RA1, BRIX1, TDO2, H2BC4, FZD6, MED23, SCAF4, TIMP2, HMOX1, SCFD1, BTRC, MEPE,
ZNF23, CD55, IGSF6, PRAMEF10, PLEK, SNX3, TCP10L, GOLT1B, KRT17, H2BC5, RUBCN, RIPPLY2-CYB5R4, KRT16, ADAM12, CRABP2, EIF5A2, ZNF14, MARCHF5, LOC127933115, MOSPD1, IL21, ACTN4, DDA1, BLNK, KIF21B,
RANBP6, COA7, EPHB2, RASAL2, EIF3J, UBE2G1, SYNDIG1, PUM1, HOXA6, BAK1, CDPF1, TPM4, PLCG2, PTHLH, CLIC4, CYRIB, FERRY3, CHRNA2, LTA, UEVLD, VCPKMT, PERP, DNAJC24, RNF111, CCDC92,
LRRC40, PPP2CA, PDLIM7, LOC122526780, VNN2, RLF, POU3F4, SLC67A2, PPME1, E2F5, RSF1, ARF4, PAQR3, HPGDS, ASB7, RMDN3, UBE2A, TBC1D19, YIPF5, SPSB1, TMEM59, MARK3, ATG4A, TPD52-MRPS28, CADM1,
RIOK3, RMC1, SACM1L, PEG10, ACTR3, CEACAM8, KCNJ5, DNAJC2, IL2, SRF, TMEM158, CEMIP, FRS2, PI3, KDM7A, ZMPSTE24, HOXA11, ANGPTL2, POLR1D, INPP1, MSTN, IPPK, CDKL3, CTLA4, ATP2C1,
PTGS1, CHAMP1, CNNM4, NLK, TMEM9B, ZXDB, SSTR5, HCCS, MYO7A, TRIT1, HOXA3, EDA2R, PSMA2, STAM, RUNX3, SLC38A1, CLDN17, DEFA4, PRKAA2, RABGGTB, SNRNP27, GPC1, DDX47, MS4A1, SNX4,
DNAJA4, ITGAM, ANTXR1, KDM2A, TSPAN6, EOLA1, NIPAL2, WNT7B, POLR2B, RNF39, UBR2, GRAMD2B, EXO5, ZC3H12A, MKNK1, TGM1, LMTK2, RBFOX2, PAQR5, NEUROG1, LMX1B, SP100, TWSG1, OLR1, MED17,
ADAM19, RINT1, TMEM156, AMMECR1, LTC4S, SLAMF8, ADORA2A, CEP83, MSX2, CA2, TNFAIP8L2-SCNM1, ABRAXAS2, CTSK, KISS1, DENND2D, MTUS2, OR10H1, BMP1, HCAR3, IL22, RBM15, G3BP2, LHX1, YIPF1, TAF7L,
LRRC61, ICOS, RBBP5, PCDH7, SRFBP1, IL21R, EPHB3, SMARCA5

Decreased expression (259):
DDIT4, NLRP4, CRTAP, CDC45, IARS2, HAT1, INTS3, NUP85, MYBL2, TRAP1, SPAG7, OXA1L, PYCR1, PCBD1, CD320, RPS5, PGM1, STUB1, PSRC1, LETMD1, MCM3, CHMP4B, CNDP2, INSIG1, HAUS4,
TAC4, RFC2, TACC3, UQCRC1, MRPL58, G3BP1, LBR, MCM5, TSEN2, LRIG1, IMPDH2, MAPKAPK3, CHAF1B, POLA2, SNX6, TCFL5, UBR7, MRPS16, TUBG1, MRPS7, MYG1, DDB2, FOXM1, TMEM94, POLE,
ACAA1, PAXIP1, TRAPPC12, KIF20A, THYN1, SMC1A, SLC43A1, MTG1, KAT2A, MRPS18B, XPO1, ADAT1, TOP2A, TTC31, NAT9, SLC37A4, OXCT1, ACADVL, TRIM66, CFP, CNNM3, KIF15, CSE1L, NT5C, PPARG,
PLK1, SORBS3, CDC20, TEX264, EIF3D, ASF1B, XRCC6, RFWD3, TCTA, TSC22D3, KAT7, ENTPD6, NDUFS1, POLD1, KCTD2, ACTMAP, GINS1, DONSON, CS, FAM111A, ESD, EIF4EBP3, TCEAL4, EDNRB, CCNF,
RALY, DHRS11, TNS2, MAP3K6, FANCI, APOLD1, PHC1, STXBP2, AHCY, KIF4A, NTHL1, SUV39H1, CDCA3, HJURP, AARS1, RCC1L, CD302, CETN3, NCAPG2, DDTL, DDX50, ACOT8, QARS1, HSD17B11, PARN,
COPS7A, LAMTOR2, B4GAT1, CYREN, LAS1L, CDCA8, KYAT1, EIF4H, CGGBP1, PIMREG, TRIM9, IMMT, BCS1L, PPM1G, MTIF2, DNMT1, IGBP1, RPL3, LOC124907782, POLE2, SPAG5, CDT1, ADAMTS1, LSM2, AMZ2,
NUP43, PARP1, UCKL1, CSK, KIFBP, DSN1, HMG20B, GATD3, TCEA2, EZH2, TRAPPC4, TTC12, GPS1, SUCLG2, ATP5F1B, EIF2D, FAH, MCM7, MAN2B1, TIMP1, GOLGA3, SH3BP1, ICAM2, UBE2C, ANKRD10,
MSH5, ATP5PD, SNX17, TSPAN4, LYRM1, NDUFS2, CABIN1, FOXO4, CDC25B, PPP2R3B, UNG, AAAS, PSMG1, DTL, VPS28, GALNT11, POLR2I, VILL, PSMC5, TRIM24, DENND5A, TRIM68, PPCDC, ACOD1, TRIM6-TRIM34,
CDC7, PIGV, NECAB3, CHAF1A, CXCL5, GTF3A, SLC2A4RG, CDK4, PPARGC1A, FASTKD5, GMPS, HMGB2, CST3, GID4, TIMM17B, TCOF1, EIF4B, ATRAID, TK2, LOC128966570, TJP2, KLF11, RUVBL1, MCM4, NBR1,
BRCA1, CDK1, YY1AP1, ARMC6, PMS1, ASL, APPL1, NEIL3, LRIG3, PEBP1, RPL10L, ATIC, CENPM, CTDSP1, CCT7, RBM28, EXOSC8, LOC112694756, EIF4ENIF1, HIRIP3, GSTK1, TCEAL1, DHX30, APEH, ALDH9A1,
SSBP1, SLC25A1, MUTYH, REXO5, DENR, MCM10, COQ6, KANSL1, RSAD1

Gene set: CRCGN015_MCF10A.TP53.M_24H:P20
spironolactone 33.72 um perturbation at 24 h in MCF10A.TP53.M (Carcinogenome)
